Organism: Homo sapiens
Source: Enrichr library LINCS L1000 Chem Pert
Set type: genes differentially expressed after treatment with a drug or compound
Resource: https://clue.io/

Up-regulated or higher (67):
INF2, DECR2, NPAS1, ARHGAP19, APOE, KIF18B, ATXN2L, DCAF11, HUS1, PRR16, CASQ2, NKAPD1, IGFALS, COCH, KBTBD11, IGF2R, CPNE6, CYP1A2, ZNF512B, ZKSCAN4, NOTCH2, GNG5, GLO1, TMEM156, RADX,
ANGPT2, CBLL1, APOA1, CCND2, ASH1L, NPY, MSX1, NEU2, NR3C2, APOC4, LRTM1, PNLIPRP2, ATP6V0A1, CAPN9, GRK6, ITGA2B, ZFAND5, IFNW1, FPGS, NR3C1, F3, DTX2, PROM1, ASGR2, HTR3A,
IER3IP1, HTR2C, DOCK6, TGFB2, DPT, AGER, DYNC1LI2, NOS2, WFDC8, APOD, PPID, HNRNPA3, BRCA2, HSPA1L, AP2B1, PPP1R7, NRP1

Down-regulated or lower (166):
ABCD2, ABCF1, ACADL, ACAT1, ACTN2, ADAM22, ADCK2, ADSL, AICDA, AKAP13, ALOX12, ALX3, AMACR, AMDHD2, ANKRD55, ANXA5, AOX1, ARHGAP25, ARHGAP32, ARHGAP44, ARID4B, ARID5B, ARL1, ARPC2, ARSD,
ASB1, ASMT, ATG9A, ATP2B4, ATP8B4, AUH, AUP1, AURKA, BAD, BBIP1, BCAT2, BSPRY, CALM1, CALML5, CASP3, CBR3, CCHCR1, CCL5, CCN2, CCND3, CD180, CD84, CDH1, CENPC, CHD9,
CHI3L1, CHIC2, CLDN11, COL8A1, COL9A2, COPS7A, CPD, CRB1, CREB3L1, CTF1, CTRL, CYBB, CYLD, CYP27B1, CYP3A43, DAAM1, DAXX, DDIT4, DEGS1, DEPDC5, DGKG, DHRS2, DKK3, DLEU1, DMAC2L,
DNAJA3, DNAJC4, DNAL4, DNALI1, DOK5, DPF2, DPP6, DR1, EDA, EED, EHMT1, EIF2B1, EIF4A1, ELAC1, EML3, ENOPH1, ESR1, FAM149B1, FFAR3, FGFR2, FKBP4, FKSG49, FTCD, GABRA4, GAS2,
GATA3, GJB1, GMDS, GNA12, GNAS, GNG11, GOSR1, GPX7, GRB10, HAND2, HDAC6, HEBP1, HEG1, HFE, HIF1AN, HIKESHI, HLTF, HROB, HS3ST1, HTATSF1, ICAM1, ICAM3, IFNA2, IFT74, INPP1,
IQGAP1, JADE2, JMJD6, JPT2, KHDC4, KLHL21, LHX1, MAP2K5, METRN, MNAT1, NNT, NPRL2, P4HTM, PCM1, PLAAT1, PSMC6, PSMD10, PSMD2, PTK2B, PVRIG, RAB3GAP1, RALA, RECK, RPN1, RXYLT1,
SGCB, SH3BP5, SKIC2, SLC25A14, SMNDC1, SPAG7, STAT3, STAT5B, SYPL1, TCERG1, TIMP2, TMCO1, TOMM70, TP53BP1, TWF2, ZNF586

Gene list: CPC014 HT29 6H-ei-293-10.0
